# 9-ING-41_LS 180

Organism: Homo sapiens
Source: Harmonizome dataset Tahoe Therapeutics Tahoe 100M Perturbation Atlas
Set type: drug perturbation
Association: gene-drug perturbation associations by differential expression of gene following drug perturbation
Measurement: gene expression by RNA-seq

9-ING-41 perturbation in LS 180 cell line (Tahoe Therapeutics)

Increased expression (100):
- SLC12A2 (solute carrier family 12 member 2)
- TPT1 (tumor protein, translationally-controlled 1)
- RPS6 (ribosomal protein S6)
- RPS12 (ribosomal protein S12)
- NFAT5 (nuclear factor of activated T cells 5)
- MYO1E (myosin IE)
- RPS8 (ribosomal protein S8)
- GAPDH (glyceraldehyde-3-phosphate dehydrogenase)
- FTL (ferritin light chain)
- LOC102724023 (glutamine amidotransferase class 1 domain containing 3B)
- AREG (amphiregulin)
- RPS3 (ribosomal protein S3)
- EIF1 (eukaryotic translation initiation factor 1)
- EXT1 (exostosin glycosyltransferase 1)
- RPL12 (ribosomal protein L12)
- RPL26 (ribosomal protein L26)
- RPL37A (ribosomal protein L37a)
- LGR4 (leucine rich repeat containing G protein-coupled receptor 4)
- EEF2 (eukaryotic translation elongation factor 2)
- RPL9 (ribosomal protein L9)
- RPS29 (ribosomal protein S29)
- RPL35A (ribosomal protein L35a)
- LURAP1L (leucine rich adaptor protein 1 like)
- RPL31 (ribosomal protein L31)
- SPTBN1 (spectrin beta, non-erythrocytic 1)
- RPS19 (ribosomal protein S19)
- RPL34 (ribosomal protein L34)
- RPL36 (ribosomal protein L36)
- RPS2 (ribosomal protein S2)
- CEACAM5 (CEA cell adhesion molecule 5)
- SQSTM1 (sequestosome 1)
- RPS23 (ribosomal protein S23)
- RPS17 (ribosomal protein S17)
- RPS25 (ribosomal protein S25)
- RPS27A (ribosomal protein S27a)
- SOX9 (SRY-box transcription factor 9)
- RPLP2 (ribosomal protein lateral stalk subunit P2)
- MT2A (metallothionein 2A)
- RPL11 (ribosomal protein L11)
- FOXP1 (forkhead box P1)
- PPP3CA (protein phosphatase 3 catalytic subunit alpha)
- MBNL1 (muscleblind like splicing regulator 1)
- RPS27 (ribosomal protein S27)
- NEBL (nebulette)
- B2M (beta-2-microglobulin)
- RPLP0 (ribosomal protein lateral stalk subunit P0)
- NCOA7 (nuclear receptor coactivator 7)
- AFF1 (ALF transcription elongation factor 1)
- MED13 (mediator complex subunit 13)
- ZBTB20 (zinc finger and BTB domain containing 20)
- RPL19 (ribosomal protein L19)
- RPS13 (ribosomal protein S13)
- NEDD4L (NEDD4 like E3 ubiquitin protein ligase)
- SLC38A2 (solute carrier family 38 member 2)
- PTPRK (protein tyrosine phosphatase receptor type K)
- RPL23 (ribosomal protein L23)
- MUC13 (mucin 13, cell surface associated)
- RPS5 (ribosomal protein S5)
- ALCAM (activated leukocyte cell adhesion molecule)
- ZC3HAV1 (zinc finger CCCH-type containing, antiviral 1)
- IFIT2 (interferon induced protein with tetratricopeptide repeats 2)
- RPL7 (ribosomal protein L7)
- ISG15 (ISG15 ubiquitin like modifier)
- FHIT (fragile histidine triad diadenosine triphosphatase)
- PDZD8 (PDZ domain containing 8)
- GAREM1 (GRB2 associated regulator of MAPK1 subtype 1)
- RPL37 (ribosomal protein L37)
- RPL7A (ribosomal protein L7a)
- ATP1B1 (ATPase Na+/K+ transporting subunit beta 1)
- RPL18 (ribosomal protein L18)
- EPS8 (EGFR pathway substrate 8, signaling adaptor)
- GULP1 (GULP PTB domain containing engulfment adaptor 1)
- RPL28 (ribosomal protein L28)
- CD44 (CD44 molecule (IN blood group))
- RPL8 (ribosomal protein L8)
- RPS10 (ribosomal protein S10)
- SMAD2 (SMAD family member 2)
- PABPC1 (poly(A) binding protein cytoplasmic 1)
- RPS11 (ribosomal protein S11)
- TGFBR3 (transforming growth factor beta receptor 3)
- CCSER1 (coiled-coil serine rich protein 1)
- KLF5 (KLF transcription factor 5)
- RPL10A (ribosomal protein L10a)
- RPL15 (ribosomal protein L15)
- EIF4A2 (eukaryotic translation initiation factor 4A2)
- INTS6 (integrator complex subunit 6)
- CRIM1 (cysteine rich transmembrane BMP regulator 1)
- BBS9 (Bardet-Biedl syndrome 9)
- PPARGC1A (PPARG coactivator 1 alpha)
- RPL36A (ribosomal protein L36a)
- HIVEP2 (HIVEP zinc finger 2)
- RACK1 (receptor for activated C kinase 1)
- RPL30 (ribosomal protein L30)
- PDLIM5 (PDZ and LIM domain 5)
- ST13 (ST13 Hsp70 interacting protein)
- RPL17-C18orf32 (RPL17-C18orf32 readthrough)
- NR4A2 (nuclear receptor subfamily 4 group A member 2)
- AHI1 (Abelson helper integration site 1)
- TNFRSF21 (TNF receptor superfamily member 21)
- DUSP16 (dual specificity phosphatase 16)

Decreased expression (100):
- NPSR1 (neuropeptide S receptor 1)
- PTMA (prothymosin alpha)
- FLNB (filamin B)
- ANXA2 (annexin A2)
- TMSB10 (thymosin beta 10)
- HSP90B1 (heat shock protein 90 beta family member 1)
- FAT1 (FAT atypical cadherin 1)
- TNS4 (tensin 4)
- KRT18 (keratin 18)
- MUC6 (mucin 6, oligomeric mucus/gel-forming (gene/pseudogene))
- KRT8 (keratin 8)
- ASPH (aspartate beta-hydroxylase)
- FTH1 (ferritin heavy chain 1)
- AGAP1 (ArfGAP with GTPase domain, ankyrin repeat and PH domain 1)
- SCD (stearoyl-CoA desaturase)
- CEMIP (cell migration inducing hyaluronidase 1)
- SLC7A11 (solute carrier family 7 member 11)
- GPRC5A (G protein-coupled receptor class C group 5 member A)
- GOLGA4 (golgin A4)
- ESYT2 (extended synaptotagmin 2)
- MDM2 (MDM2 proto-oncogene)
- NDRG1 (N-myc downstream regulated 1)
- ITGA6 (integrin subunit alpha 6)
- ITGB4 (integrin subunit beta 4)
- VEGFA (vascular endothelial growth factor A)
- LDHA (lactate dehydrogenase A)
- S100A6 (S100 calcium binding protein A6)
- TPM4 (tropomyosin 4)
- PKM (pyruvate kinase M1/2)
- PRELID2 (PRELI domain containing 2)
- GBE1 (1,4-alpha-glucan branching enzyme 1)
- GREB1L (GREB1 like retinoic acid receptor coactivator)
- BCAT1 (branched chain amino acid transaminase 1)
- ACTN4 (actinin alpha 4)
- POTEF (POTE ankyrin domain family member F)
- PHLDA1 (pleckstrin homology like domain family A member 1)
- SLC35F3 (solute carrier family 35 member F3)
- YWHAZ (tyrosine 3-monooxygenase/tryptophan 5-monooxygenase activation protein zeta)
- BIRC6 (baculoviral IAP repeat containing 6)
- LOC112694756 (uncharaterized LOC112694756)
- PGK1 (phosphoglycerate kinase 1)
- AHNAK (AHNAK nucleoprotein)
- RNF43 (ring finger protein 43)
- HMGA1 (high mobility group AT-hook 1)
- HSPA5 (heat shock protein family A (Hsp70) member 5)
- PRSS3 (serine protease 3)
- MUC5AC (mucin 5AC, oligomeric mucus/gel-forming)
- PPARG (peroxisome proliferator activated receptor gamma)
- EZR (ezrin)
- HSD17B12 (hydroxysteroid 17-beta dehydrogenase 12)
- LRRFIP1 (LRR binding FLII interacting protein 1)
- MAML2 (mastermind like transcriptional coactivator 2)
- SLC2A1 (solute carrier family 2 member 1)
- SBF2 (SET binding factor 2)
- UBA6 (ubiquitin like modifier activating enzyme 6)
- CCNY (cyclin Y)
- CD46 (CD46 molecule)
- PPP2R2A (protein phosphatase 2 regulatory subunit Balpha)
- FERMT1 (FERM domain containing kindlin 1)
- RNF217 (ring finger protein 217)
- TNFRSF10B (TNF receptor superfamily member 10b)
- FBXW7 (F-box and WD repeat domain containing 7)
- MUC17 (mucin 17, cell surface associated)
- GRIN2B (glutamate ionotropic receptor NMDA type subunit 2B)
- HNRNPA2B1 (heterogeneous nuclear ribonucleoprotein A2/B1)
- EIF4G2 (eukaryotic translation initiation factor 4 gamma 2)
- GMDS (GDP-mannose 4,6-dehydratase)
- PTEN (phosphatase and tensin homolog)
- RREB1 (ras responsive element binding protein 1)
- SREBF2 (sterol regulatory element binding transcription factor 2)
- HDLBP (high density lipoprotein binding protein)
- MGAT5 (alpha-1,6-mannosylglycoprotein 6-beta-N-acetylglucosaminyltransferase)
- PTPRE (protein tyrosine phosphatase receptor type E)
- YBX1 (Y-box binding protein 1)
- NBAS (NBAS subunit of NRZ tethering complex)
- HSPD1 (heat shock protein family D (Hsp60) member 1)
- TXNRD1 (thioredoxin reductase 1)
- SLC35A3 (solute carrier family 35 member A3)
- KIF5B (kinesin family member 5B)
- APBB2 (amyloid beta precursor protein binding family B member 2)
- INSIG1 (insulin induced gene 1)
- NALF1 (NALCN channel auxiliary factor 1)
- FOSL1 (FOS like 1, AP-1 transcription factor subunit)
- CLTC (clathrin heavy chain)
- CALB1 (calbindin 1)
- EPHA2 (EPH receptor A2)
- GPHN (gephyrin)
- SLCO1B3 (solute carrier organic anion transporter family member 1B3)
- ZFAND3 (zinc finger AN1-type containing 3)
- ITGB1 (integrin subunit beta 1)
- PCDHB16 (protocadherin beta 16)
- DLG1 (discs large MAGUK scaffold protein 1)
- MKNK2 (MAPK interacting serine/threonine kinase 2)
- FAM13A (family with sequence similarity 13 member A)
- STRN3 (striatin 3)
- SETD5 (SET domain containing 5)
- H1-0 (H1.0 linker histone)
- MAP4 (microtubule associated protein 4)
- P4HB (prolyl 4-hydroxylase subunit beta)
- ASAP2 (ArfGAP with SH3 domain, ankyrin repeat and PH domain 2)
